Gene set: EPAS1 HUVEC knockdown GSE62974
Species: Homo sapiens
Database: Enrichr library RNA-Seq Disease Gene and Drug Signatures from GEO
Study: GSE62974
Set type: genes differentially expressed between conditions of a GEO RNA-seq study
Resource: http://www.ncbi.nlm.nih.gov/geo/

Up-regulated or higher (496):
FLII, VIM, AIDA, BCL2L1, EIF3B, LASP1, SCRN1, AKAP12, TLNRD1, FDPS, SPSB1, G3BP2, PLSCR4, GLIPR1, EFEMP1, PNPLA6, CALU, PMP22, GPSM1, SH3GL1, LOX, ITPR3, GOPC, SDF4, ATP6AP1,
GRK5, GPRC5A, STMN1, SON, GBA1, CNN2, FLT4, TUBB6, PLEKHO1, PARVA, SPTLC2, RBFOX2, IGFBP5, PPP1CA, SBNO1, RESF1, PALM2AKAP2, QSOX1, B3GNT5, AFAP1, FADS2, ACTG1, HSP90AA1, RASA3, CYTL1,
SLC39A13, GALNT1, P3H3, HMGA2, ARL1, MYL12B, PCSK7, SMAD3, CCDC80, MYO9B, CEP170, SPTAN1, ARPC3, MAFF, ARF3, DNAJA1, THSD4, FARP2, LHFPL2, TXNRD2, COL4A1, WWC3, PRDX5, SAMD4A, SLC4A2,
ESYT2, CCDC93, ARF4, FAM168B, INF2, ARHGDIA, VGLL4, ALDOA, INSIG1, PDCD6, CYB5R3, TUBB3, TUBB2A, MSN, CTSZ, ANXA1, TAGLN, SCD, MAP7D1, COL8A1, DYSF, DENND11, NLK, TGFB2, TP53INP2,
IGFBP7, LNPEP, EEA1, TUBA1A, ICAM1, AKT1, CORO1C, GAS2L1, IQGAP1, PRSS23, PTPN14, LYPD1, APLN, CAP1, SMARCA4, GAS6, RASIP1, TMED9, NECAP2, TUBB, AHNAK2, HLA-A, TOMM20, SEMA3A, DPYSL3,
GIT1, RASSF8, ECE1, LMNA, CLIP2, PGF, MGAT4B, TRAM2, CCND1, ALCAM, SESN3, GNAI2, CCND3, IL32, GPRC5B, LRRC59, PDIA6, WSB1, PDIA4, PLAU, MSMO1, NF2, DOCK10, ARHGEF28, CRIP2,
SLC39A9, CDC37, TUBA1B, COL5A2, JAG1, TMEM250, EIF4G1, AP2A1, RSL24D1, FLNB, FHL2, COL13A1, P3H1, ITPRID2, GBA2, RTL8C, CPPED1, NIBAN2, ROBO4, LSS, PLAT, CTSD, NMT2, ANXA6, UBC,
PFKP, CTSB, FLNA, KIT, WWTR1, MBTPS1, PLXNA2, MCFD2, NEK7, THBD, VCL, VAT1, ZZEF1, SQLE, LGALS1, BOK, NAV2, GOLGA3, LAMP1, PRKCE, PPP1R3B, CTNND1, VWF, MAMDC2, CDH5,
ERAP2, PLOD2, FASN, RPS27A, DKK3, ANPEP, PTPN21, PLIN3, RBPJ, SEC62, ATP9A, PRKCSH, GALNT7, DYNC1H1, BANF1, PFKL, KRT7, TACSTD2, ICAM2, GDF7, PXDC1, TP53I11, EEF2, DLGAP4, EFHD2,
DYNC1LI2, SNCA, GATAD2A, TM6SF1, MEX3D, PKN1, DBN1, CAVIN1, H1-10, CFL1, KRT18, DDX3X, DBNL, PDPK1, CD81, HNRNPA0, SLC16A3, COPE, MYDGF, CRIM1, PTPN1, SULF2, ITGA3, COL5A1, POFUT2,
ANKRD52, SMURF2, PPP3CB, MICAL2, PDLIM7, DHCR7, FTL, CD274, MAP1LC3B, HMGCR, PVR, SEL1L, S1PR3, PPP4R1, MGAT4A, SQSTM1, ITGA6, DOCK6, OPTN, SERF2, SPARC, P4HA2, MET, PPP1R13L, PEAR1,
STAG2, ANTXR1, CHFR, PTPRF, GRB10, JUP, ADAM15, LAMB1, ETS1, DAPK3, ZSWIM4, CLTA, SCRIB, S1PR1, ZCCHC3, DNAJC3, RRAS, WSB2, PJA2, PRRC2B, CNDP2, ACTN4, LMAN2, EPHA2, LOXL2,
PSMC3, ITGB1P1, CCN1, COL18A1, MYO1C, TINAGL1, CHMP4B, CD63, PRRC2C, CD44, C6orf62, NTN4, SWAP70, PTK2, VCP, PEA15, LAMB2, CALM3, GALNT6, MICAL1, C1orf115, NPEPPS, PLS3, GARS1, DLG1,
MRC2, NES, MYH9, ACTN1, BCAR1, S100A6, PPP1R18, SUN2, RCN3, EIF5B, FAM32A, PLOD3, CYRIB, IGFBP2, SRPRA, PNMA2, SGK1, ATP11B, LPIN1, GOLT1B, ADAMTS7, NGRN, MAP4K4, RAB7A, RFK,
PLK2, RTN4, PTMS, DDIT4, SUSD1, CRK, ELOA, SH3BP4, SPPL2A, COL4A2, SEC24C, TLN1, ADRM1, PLK3, DPP9, MVP, RHOB, UAP1, GRN, PKM, KLHL9, NT5E, RAB1B, SRGN, KLC1,
MAPKAP1, ZNF703, HYI, ZYX, UNC119B, KITLG, MVD, UBR4, TJP2, FZD4, PLCB3, WDR1, STX12, RCC2, FAM43A, RNH1, GPR161, KSR1, GADD45B, DRAP1, TPP1, PPP2R1B, JUN, PFN1, SERPINE2,
ZSWIM8, RANGAP1, TSPO, LAMA5, FDFT1, DNASE1L1, PODXL, SPIRE1, JUND, ATP8B1, NRAS, BCL9L, PTX3, MSRB3, TRIO, FRMD6, STT3A, CD59, TTL, CSRP1, NFE2L3, ACTB, B4GALT1, MCL1, ZBTB18,
FSCN1, SLK, CD34, ANKRD1, CAPZA1, SIN3B, TMEM65, HSPB1, PDIA5, PIP4K2B, PHLDB1, SYT11, ZFAND3, CDH2, IDI1, SEMA6B, FKBP1A, CEMIP2, FN1, RRBP1, YBX1, RIC8A, LTBP2, GIPC1, NPC1,
OGFRL1, KIF1C, HDLBP, P4HB, PLEC, RIOK3, ILK, TXNDC5, PIP4K2A, HIC1, PPFIBP1, EHD1, ARVCF, SREBF2, LIMK1, AXL, NSMF, RHBDF1, MT2A, TAX1BP3, KHNYN, SCAF1, RPL13, UGCG, IFFO2,
CYP51A1, CALD1, H3-3A, HMGCS1, CTSA, ZFP36L1, SBF1, CD9, SLC36A1, TPM1, LRP10, FKBP10, BGN, RABAC1, PGM2L1, CTB-50L17, RAB3B, CELF1, AJUBA, RALY, KIFC3

Down-regulated or lower (496):
MOB1A SHROOM4 CCNJ MAST4 NFE2L1 GHITM WASHC4 SLC39A10 ST6GAL1 DIPK2A APLP2 FKBP9 NPM1 RPL22 ARHGEF12 HECTD1 SEL1L3 ATP11A PRRC2A TACC1 NRP2 CARD8 MT-ND4 STOM MMP2
SKP1 SLC38A2 FLRT2 ATL3 PRKDC RAB14 TMEM245 HMGN1 IL6ST NCOR1 EEF1G EML1 PABPC1 TRAM1 MARCKS TPM4 ITGA5 MCAM STAB1 MGAT5 GLS JAK1 SLC39A6 HACD3 RIPOR1
BCAT1 RSL1D1 RPL39 SDCBP SSR1 ARSB RDX ZEB1 COPG1 RPS25 APP RPS11 STARD7 RPL5 RHOJ MT-ND5 ARHGAP29 RALB ATP1A1 CAV1 MTUS1 RPS7 PDS5A SHC1 TCF4
EIF3E YWHAZ FNBP1 KDR GIMAP4 PTDSS1 ATP8B2 RAN ARL6IP1 GAPDH PDLIM1 ZMAT3 LBR XPOT PABPC4 RAP1B RCN1 GASK1B PECAM1 RPSA TNFRSF10B NCOA4 NUDT4 MAPRE2 CALCRL
HSPA4 SPTBN1 EPAS1 FAM124B SNTB2 HSPG2 JAG2 PIK3C2A FABP5 RPS24 CBX3 RGS5 RPL3 SYNCRIP GRSF1 ITGB3 HSPH1 PDE4B TRAF7 PTBP3 SRP9 TM9SF3 TM4SF1 FAM120A SLC16A1
ADGRL4 CUL4B EDEM1 LARP1 MMRN1 STIP1 TNFSF15 L3MBTL3 CNOT6 TPM3 PNP SLC29A1 CD46 AFF1 TNFSF4 MAP1B LAMA4 ELK3 ADAR RPS8 PDLIM5 ITGB1 PCNA RPL26 PEG10
HP1BP3 PGK1 HSPE1 PTP4A1 HNRNPA2B1 STT3B IL13RA1 NHSL2 IFI16 HSP90AB1 KPNA3 YME1L1 GOLM1 ERO1A AP000769 PCDH10 RBBP7 TMEM184B USP9X ADAM19 IPO7 SOCS3 KPNB1 TCP1 SRRM2
MMP10 TMEM64 TTC3 HNRNPH1 CBX5 HNRNPC FLT1 TPI1 CSE1L CDK6 DDX21 AHNAK RCN2 FTH1 RPS23 HSP90B1 SSB KIAA1191 PTMA EIF4A1 HSPA8 SEC31A KTN1 RPS6KA3 CSNK1A1
ITGAV CLDND1 RALGAPA2 EPHB4 RPL17 EIF2S3 DDX17 NAMPT SYNJ2 DIPK2B MLXIP EIF4G2 RPL15 EIF4B RPL21 RPL7 PDIA3 SH3D19 SUN1 TM9SF2 MTDH MT-CO1 RPL9 MALL RPS6
RPL23 TFRC SARAF RMND5A ADD3 RANBP2 NQO1 CTSC ADAM9 ST13 PRKACB RPL18A TMEM123 PPP1R16B UBP1 EEF1A1 PAPOLA PPIA HSPA5 CCT8 CFLAR LIPG ITGA2 PRXL2A CCT2
PRNP HSPD1 ADGRA2 CNBP VPS35 NOS3 GPI CD151 SNRK PXDN RPS2 CKAP4 SERPINE1 BCLAF1 CDV3 PRDX1 ZFAND5 NRP1 SHISA5 LRIG3 TOP2B CD93 NUFIP2 BMPR2 BTF3
FBN1 SERBP1 F11R HIF1A BTBD1 PON2 ESYT1 TNPO1 GDI2 PHLDA1 VDAC1 SELENON XPO1 TGFBR2 DAG1 EIF4EBP2 RPL12 RPL14 EMP1 BPNT2 HNRNPU RPL6 TGM2 RAB13 RPS27
GIMAP8 MATR3 SIAE CCT7 HHIP GNG11 ID3 CLU B2M RPS12 TFPI NUCKS1 CD109 RPL41 USP22 SERPINB9 LRRC32 NOTCH1 G3BP1 YBX3 MAN2A1 ATP5F1B MDM2 AKT3 PAICS
DDAH1 MBOAT7 PCYOX1 IL33R ENG SLC30A1 COLEC12 CD164 TCF12 DESI2 RPL8 SLC39A14 RBMS1 RPL23A PLOD1 B4GALT5 RPS20 MIMS2 MMRN2 TAPBP EMCN IGFBP4 RPL13A PARP14 MMP1
ESM1 HEG1 RPS27L ATP2A2 NOL4L TMOD3 PTGES3 GJA1 DICER1 FAM107B MT-CO3 RPS26 FGD5 UACA MDK XRCC5 MBNL1 LDHA TEK CCN2 ERG HUWE1 MGLL DDX5 TMBIM6
MYO1D ABLIM1 RAI14 HMGA1 PPP6R3 EFR3A RNF10 NRCAM RPL10 SRP14 MYL6 CSDE1 FSTL1 CAPRIN1 CCNG1 EIF4A2 RPL31 LIMS1 CAPN2 CCT4 NDST1 NCKAP1 SET REEP3 RPLP1
TLE5 TSC22D1 BMP6 FURIN RPL10A CTSL ANTXR2 HNRNPA3 RPL9P8 PLXND1 CHD3 TXNIP HNRNPA1 RPLP0 FLI1 UBB HMGB1 CDC50A RPL19 SOS1 GNS RPS4X CASP7 PCNP SERINC1
CD276 MTPN LDHB PRDX6 MKNK2 CANX RNASE1 PPP1CB HERC2P2 EGFL7 RPL32 RALA PTGFRN LDB2 DNAJB4 SERP1 HNRNPK BEX3 PEDS1 SOX7 SSH1 RPS13 MMP14 RRM2B DEPP1
POLR2A RPS3A SMC4 PRCP TPT1 RPS18 CLIC4 TGOLN2 SRPX MBNL2 DDX39B TMEM132A RPL4 ARL6IP5 HYCC1 RPL29 TFPI2 ESAM GTF2I GXYLT1 TMED2 SHE SOD2 XRCC6 TMSB4X
RPS2P5 PRKAR1A LMAN1 TJP1 SCARB2 ATRX TAGLN2 CD55 BRD2 IPO5 TMEM9B SERPINH1 RPL27A JAM3 RPS17 NACA SLC7A11 DNAJC10 KIRREL1 RPL7A ELK4
